Gene set: CPC002 PC3 24H-ebt or (erichrome black t)-10.0
Species: Homo sapiens
Database: Enrichr library LINCS L1000 Chem Pert
Set type: genes differentially expressed after treatment with a drug or compound
Resource: https://clue.io/

Up-regulated or higher (30):
RNASEH2A, EPS8L2, GADD45B, TAFAZZIN, BTD, PPP1R17, PLCE1, HNRNPH2, EYA2, GHR, BIRC2, IFT122, FLJ42627, ARHGAP22, AASS, GRN, STIMATE, AMDHD2, CEP76, NKAPD1, CPD, CILP, CDKN2D, GRK6, COCH,
ADH5, TLCD3A, ARHGAP19, APOE, RFX5

Down-regulated or lower (15):
- ALDH7A1 (aldehyde dehydrogenase 7 family member A1)
- B9D2 (B9 domain containing 2)
- CYP51A1 (cytochrome P450 family 51 subfamily A member 1)
- IFNA2 (interferon alpha 2)
- NPEPL1 (aminopeptidase like 1)
- PKLR (pyruvate kinase L/R)
- REEP4 (receptor accessory protein 4)
- RPA1 (replication protein A1)
- WNT7A (Wnt family member 7A)
- ZNF783 (zinc finger protein 783)
- ZNF787 (zinc finger protein 787)
- ZNF79 (zinc finger protein 79)
- ZNHIT2 (zinc finger HIT-type containing 2)
- ZNHIT3 (zinc finger HIT-type containing 3)
- ZNHIT6 (zinc finger HIT-type containing 6)
